Organism: Homo sapiens
Source: Enrichr library LINCS L1000 Chem Pert Consensus Sigs
Set type: genes differentially expressed after treatment with a drug or compound
Resource: https://maayanlab.cloud/sigcom-lincs/#/Download

Up-regulated or higher (246):
A1CF, ABCC3, ABCC5, ABCG2, ABLIM1, ACE2, ACKR3, ACSL5, ACTN1, ADA2, ADD3, AGR2, AHCY, AHCYL1, AK4, AKR1C3, ALDH3A1, ALDH5A1, ALDH6A1, ANK3, ANXA1, ANXA3, ANXA6, AOC1, APOBEC3B,
APOM, ASB9, ASCL1, ATP2B1, ATP8A1, ATXN1, BAALC, BCAS3, BHLHE41, BPHL, CAPN3, CAPNS1, CAPRIN1, CAST, CCND1, CCNG1, CCR7, CD52, CD59, CHST2, CKB, CPE, CRYL1, CXCL10, CXCL13,
CXCL9, CYP46A1, DDIT4, DDX42, DDX50, DEPP1, DIAPH2, DKK1, DMD, DMTN, DNMBP, DYNC1I1, EFNB2, ENC1, ENPP2, EPHA4, ERAP2, ETNPPL, FABP1, FABP7, FCN1, FYB1, GALC, GCA, GDI2,
GFAP, GGT1, GLG1, GLUD2, GNAQ, GNS, GPM6B, GPRC5B, GSTA1, GSTM3, HAUS4, HDDC2, HLTF, HNMT, HSPA5, HSPD1, IARS2, ID1, ID2, ID4, IFT122, IKZF1, IL2RG, IVNS1ABP, KCNAB1,
KCNJ15, KCNJ16, KCNN4, KDM3A, KLF9, LGALS2, LMO4, LSM5, LTA4H, LXN, LY75, MAGEH1, MAL, MALL, MAMLD1, MAP1B, MAP7, MARCKS, MARCKSL1, MARF1, MATN2, MATR3, MBTPS1, MCTP1, MET,
MGAM, MICAL2, MID1, MPO, MXI1, NEBL, NEDD9, NFIB, NIPSNAP1, NPC2, NPR3, NQO1, NR1D2, OAT, OPTN, P2RY13, PADI2, PAK1, PAQR6, PARL, PBLD, PCDH9, PCSK1N, PCYOX1, PDE4B,
PDE8B, PDGFC, PEBP1, PEX11A, PFKL, PFKP, PFN2, PHACTR1, PHYH, PIP5K1B, PIR, PLCG1, PLEKHB1, PLOD2, PLP1, PLPP3, PNMA1, PNMA2, POLR2I, PPM1H, PPP2R2B, PPP3CA, PRKCH, PRSS21, PRSS3,
PRTN3, PSIP1, PTP4A1, RASA4, RASGRP1, RELB, RGS4, RHOB, RHOBTB1, RHOBTB3, RHOC, RMND1, RND1, RRP12, S100A10, S100B, SCG5, SCN3A, SELL, SERPINA1, SERPINB1, SERPINI1, SH3GL2, SI, SIRT3,
SKAP2, SLC15A2, SLC16A4, SLC27A2, SLC2A5, SLC4A4, SMAD1, SMARCA1, SMARCA2, SORL1, SPATA20, SPATS2L, SRC, SST, ST6GALNAC2, STXBP2, TARBP1, TARP, TBL1X, TCEAL2, TCTN3, TENT5A, TESC, TFDP2, TFEC,
TLR4, TM4SF1, TMEM14A, TNFRSF21, TNIK, TOMM20, TP53I3, TPD52L1, TREM1, TSC22D1, TSPAN7, TTC3, TXNIP, UBE2C, UCHL1, USP11, USP14, WAC, WFDC1, WWTR1, ZBTB38

Down-regulated or lower (248):
ABHD17A, ABHD6, ACSL1, ACTG2, ADAMTS1, ADCY9, ADGRE5, ADH1B, ADI1, ADIPOQ, ADRB2, AEBP1, AKAP12, ALDH1A2, ALOX5, ANKRD10, AQP3, ARHGEF7, ASPN, BCHE, BIRC2, BPIFA1, C1QB, C1R, C1S,
C3, CALHM2, CASP2, CAV1, CCDC69, CCL20, CD163, CD55, CD9, CDH6, CDKN1C, CFB, CFD, CFH, CGA, CHAC1, CHIC2, CILP, CITED2, CLDN7, CLIC5, CNN1, COL14A1, COL6A2, COLEC12,
CP, CRABP2, CST6, CTSK, CXCL1, CXCL2, CXCL6, CXCL8, DCN, DDX39A, DEGS1, DES, DKK2, DSE, EIF5A, ELN, EMC7, ENAH, EXT1, FABP4, FADS3, FAP, FASN, FAT4, FBLN1,
FBN2, FCGR2B, FILIP1L, FLNC, FMOD, FST, FSTL1, FUT1, FZD2, G0S2, GAL, GAPDH, GAS1, GAS6, GPNMB, GPX1, GREM1, GULP1, HBEGF, HMG20B, HNRNPAB, HOMER2, HOXA11, HOXB2, HOXC10,
HOXC6, HSPB8, HTR3A, IFI16, IGF1, IL6, ISLR, ITGB2, ITIH5, JMJD6, KCNS3, KDM5D, KRT17, KRT18, KRT19, KRT23, LACTB2, LAT2, LCMT2, LMOD1, LPAR1, LPAR2, LY6E, LYPD3, LYVE1,
MAGEA12, MAGEA3, MAGEA6, MAN2A1, MEIS1, MEST, MFAP2, MFAP4, MFAP5, MGAT2, MMP11, MMP19, MMP2, MOB4, MRPS30, MTCL1, MTERF3, MUC5B, MYD88, MYH11, NAPA, NAT1, NAV3, NDUFAF1, NEIL1,
NMU, NNMT, NPIPB3, NUPR1, NUSAP1, NVL, NXN, NYNRIN, OGN, OSBPL3, OSR2, P2RX5, P3H2, PBX3, PCNA, PCOLCE, PDGFD, PDGFRL, PDLIM3, PIK3R3, PIP, PLA2G2A, PLIN1, PLTP, PPARG,
PRDX2, PRKAR2B, PTGER3, PTGIS, PTGS1, PTPN13, PTS, PXDN, RAB8A, RABAC1, RABEP2, RAMP1, RARRES2, RBM26, RGS16, RND3, RPS4Y1, RRM2, RTN2, S100A8, S100A9, SCD5, SCGB1D2, SCGB2A1, SCGB2A2,
SCNN1A, SECTM1, SERPINB2, SERPINB7, SERPINF1, SERPING1, SFRP1, SLC34A2, SLIT2, SLPI, SNCAIP, SOD2, SPINT1, SPON2, SRD5A1, SSBP2, ST6GAL1, ST6GALNAC5, STIMATE, STK39, SVEP1, SYBU, SYT1, TAGLN, TBC1D9B,
TENT4A, TFAP2C, TFF3, TFPI2, TGM2, THBS2, TMEM123, TMEM158, TMEM165, TMEM45A, TMEM70, TNC, TREM2, TUBGCP3, TXNDC9, TYROBP, USP7, VSIG4, WASF1, WFDC2, WT1, ZBTB20, ZNF264

Gene set: Bupivacaine
